Organism: Mus musculus
Source: Enrichr library RNAseq Automatic GEO Signatures Mouse
Set type: genes differentially expressed between conditions of a GEO RNA-seq study

Up-regulated or higher (250):
Spaar, mt-Nd5, Ctsd, Shisa5, Syt11, Mdn1, Aox1, Zfp365, Slc25a34, Cobll1, Fam234a, Btbd19, Cpz, Lpin1, Prkaa2, Slc7a11, Id1, H6pd, Ercc5, Ass1, Peak1, Rin1, Atp10b, Psd2, Adam12,
Dysf, Pakap, Sfxn3, Slc18a1, Serinc3, Ces2e, Tor4a, Susd6, Jag1, Mfge8, Slc66a3, Nqo1, Pgap6, Igf2r, Ppm1f, Itga5, Usp2, Npr2, Adh7, Arhgef19, Agt, Plk2, Hmga2, Myof, Ccdc9b,
mt-Nd4l, Irs1, Steap2, Pierce1, Rock2, Sdc3, P2rx7, Dglucy, Hes1, Lipa, Spry2, Ifit1, Fgf1, Gm29216, Tfpi, Sema4f, H2bc4, Fgfrl1, Cd68, Parp3, H1f2, Trim16, Sulf2, Zcchc24, mt-Nd6,
Rab11fip5, Ampd3, Wnt9a, Slc6a8, Ttc39b, Inka2, Adamts4, Polk, Tgfb3, Eeig1, Tnfrsf10b, Slc19a2, mt-Nd4, Syt12, Mast4, Cdk6, Ulbp1, Mest, Poln, Rnf169, Nuak1, Lrrc75b, H2bc21, Notch3, Csnk1g1,
Ahnak, Dgki, Vcl, Ddit4l, Pdrg1, Syne3, Apod, Hdc, Vamp5, Trim7, Pde10a, Scn1b, Zfr2, Col4a5, Spry4, F11r, Hyal1, Ncoa4, Dennd2b, Mdm2, Nfatc1, Gpc6, Nes, Thbs3, Itm2c,
Mxra8, Bmp1, Mpp1, Esd, Ptpn14, Btg2, Aen, Irak2, Neb, Tnnt2, Dmpk, Tbc1d8, Ak1, Cds2, Sec14l5, Slc35d1, Gstm1, Pidd1, Ehd4, Cep170b, Hbegf, Matn2, Col11a2, Ern1, Fbxl20,
Ttc28, Slc67a1, Filip1, Dnhd1, Txnrd1, Gsta3, Des, Etv1, Ccn1, Rdh5, Akap12, Rasef, Plscr2, Fat1, Tap1, Ctsf, Dusp6, Mvp, mt-Cytb, Srxn1, Col9a2, Ggt1, Megf10, Angptl2, Abl2,
Oc90, H2-DMa, Kctd11, Cpeb2, Ptchd1, Lnpep, Gclm, Cxcl10, Etv5, Aldh1a3, Ccnd2, Klhdc7a, Ephx1, Ecm1, Enc1, Crem, G6pdx, Ctsh, Zfp346, Cdkn1a, Cd81, Angpt2, Lrrc51, Trf, Tmprss9,
Ccng1, Col9a3, Slc2a9, Ifit3b, Fbxw9, Ccl5, Sgk1, Cpt1c, Zbtb38, Laptm4b, Rida, Pcdh12, Mxd4, Dcxr, Zbtb20, Zfhx3, Trp53inp1, Maoa, Slco3a1, Ces2g, Itgav, Gm20662, C920009B18Rik, Pcdh1, Endod1,
Psrc1, Slc40a1, Iffo2, Ifitm3, Nlgn3, Dok7, Blvrb, Tulp4, Flnb, Crim1, BC049715, Frrs1, Npr3, Aff1, Robo3, Resf1, Sphk1, Ccnd1, Tgfbr2, Chrnb1, Abhd4, Tmbim1, Cyld, Tinagl1, Bcan

Down-regulated or lower (250):
4930503L19Rik, Aacs, Acly, Actl6a, Aldh9a1, Alyref, Anapc5, Anp32a, Anp32b, Anp32e, Asf1b, Asns, Atf4, Atg4a, Aurkb, Bcat1, Birc5, Brd9, Brip1, Bub1, Cand2, Cars1, Casp2, Casp3, Ccdc13,
Ccdc34, Ccna2, Ccnb1, Ccnb2, Cdc25b, Cdc45, Cdca3, Cdca8, Cdkn2c, Cdkn3, Cenph, Cenpi, Cenpn, Cenpq, Cenpu, Cep78, Cfap20, Chac1, Chaf1a, Chaf1b, Cntln, Commd10, Csrnp2, Csrp2, Cyp51,
Dbf4, Dcbld1, Depdc1b, Dhrs2, Dlgap5, Dnajc3, Dtnbp1, Dut, E2f8, Efcab11, Ehhadh, Eif1b, Epas1, Erg28, Erhrt-ps, Espl1, Evl, Exosc8, Fabp5, Fads1, Fads2, Fbln1, Fbxo5, Fdft1, Fdps,
Fen1, Fer, Fkbp2, Fndc3c1, Gale, Gcat, Gins1, Gm11847, Gm13237, Gm21596, Gm6863, Gm7488, Gm973, Gmnn, Golph3l, Gtf2e2, H1f0, H2az2, Haspin, Hat1, Haus1, Haus4, Haus7, Herpud1, Hirip3,
Hmbs, Hmgb1, Hmgb2, Hmgcr, Hmgn2, Hmgn2-ps1, Hmgn3, Hmgn5, Hsp90b1, Hspa5, Hvcn1, Idh1, Idh2, Idi1-ps1, Insc, Itgb3bp, Kank4, Kif11, Kif15, Knstrn, Kntc1, Ldlr, Lig1, Limd2, Lss,
Lta4h, Macroh2a1, Mad1l1, Mad2l1, Magoh, Manf, Mcm10, Mcm4, Mcm7, Me2, Melk, Mettl9, Mis18a, Mns1, Mrnip, Msh2, Msh3, Mtbp, Mthfd2, Mvd, Mvk, Mxd3, Nasp, Ncapd2, Nckap5l,
Ndc80, Ndrg1, Nectin2, Net1, Nfyc, Nmral1, Nol7, Nsdhl, Nsfl1c, Nt5dc2, Oard1, Papss1, Parp2, Paxip1, Pbk, Pclaf, Pcna, Pdia6, Phf10, Phf14, Phgdh, Pimreg, Plk4, Pmf1, Pmvk,
Poc1a, Pold3, Pole2, Rpa2, Ppih, Prdm16, Mbp, Psat1, Psma1, Psmc2, Psph, Ptges3-ps, Ptma, Racgap1, Rad21, Rbbp8, Rbl1, Rbm8a, Rfc3, Rfc5, Rnaseh2b, Rnd2, Rnf144a, Saxo6, Sec61b,
Septin11, Sfpq, Sgo1, Shcbp1, Shmt2, Ska1, Skp2, Slc35b1, Slc38a2, Smc3, Smc4, Snrpd1, Snx7, Acat2, Spag5, Spats2, Sqle, Srbd1, Srebf1, Srebf2, Srp19, Stard3, Stim2, Stmn1, Sub1,
Tacc3, Taf15, Taf7, Tcf7l1, Tdg, Tg, Timeless, Tipin, Tjp2, Tmem14c, Tmem183a, Tmem41b, Tmem97, Top2a, Trib3, Tyms, Uap1, Uchl1, Usf2, Usp11, Blm, Vrk1, Xbp1, Xlr3c, Yeats4

Gene list: Sulforaphane 5-Aza-2 Deoxycytidine Melanoma GSE127252 3
Study: GSE127252
